# NELFE

Organism: Homo sapiens
Source: CM4AI KOLF21J CRISPRi Gene Perturbation Atlas, Harmonizome

Up-regulated genes (296):
PRRT4, TAGLN, LPP, PLXNB2, VPS25, DMRTC1B, MYL5, FNDC1, DLG4, UQCRC1, MMP19, BAAT, GCNT3, FAM153A, SLC25A34, ARHGAP5, POU5F1B, CHRNG, LGALS12, GNG14, INHBA, SAP30BP, SLC25A31, OOSP4A, PNPLA3,
HAO2, IL17D, TRIM75, CASQ1, KLHDC8A, SLC19A2, BEX2, DDX53, VMP1, SPMIP3, SLIRP, LOC122526780, CACNA1I, BPIFB4, SLC5A5, CADM2, RAP1GDS1, RPS12, ICAM4, LRRTM1, PSTPIP1, LAIR1, AQP1, RGPD3, CAMK2D,
PCDHGC3, MSR1, MYPN, P2RX1, SNX20, FGF10, SSX2IP, LY6G6D, ZNF251, ADAMTSL2, CCDC85B, CBFA2T2, SSX1, CFAP65, FAM167B, EPHA10, SCN10A, GPR26, SMIM17, S100A14, GRM6, PTPN22, NCF1, UBE2L5, CMPK2,
SAMD15, RIMBP2, KRABD3, DNAJB13, KIF3B, FYB1, ODF1, NAALADL2, CLCNKA, ABHD17B, SAMD10, H3-3B, TMEM229B, TMEM68, MYH3, OR56A1, SPATA6, TEKT2, EFNA1, SYNPO, GJB5, ZNF768, C6orf118, PCDHB4, PRB3,
SACK1A, NATD1, NOTCH4, RAG1, CASP4, WNT5A, OOSP1, PHC3, CPO, SPATA25, PRR20G, KIF19, FBXL22, SVOPL, GOLGA6B, ACTC1, GSTM2, FYB2, HSPA4, ZIC1, AMDHD1, NPY2R, INHA, C12orf71, HGD,
EQTN, PPP1R3D, SERPINE3, FAM169A, VSIG8, GM2A, TPM1, CLDN14, RNPC3, RNF19B, ZNF467, PSMD13, HSD17B12, TF, MMP10, IGSF6, SLC9A2, MUC1, CXCR6, OOSP3, PLA2G2C, SLC45A1, FSCN1, BMP3, NACA2,
TAFA1, KLK5, ANKRD7, GPR62, SMPD3, FAM229A, SFRP1, STXBP5L, NMUR1, CNTN6, RPA1, C11orf87, MDGA2, RELN, TAF9B, DSTYK, CFTR, PLB1, EHF, NUP93, RBM5, NUDT17, MMP20, AGXT2, TRIM28,
IRX2, HBS1L, NNAT, PDCD1, CBLL1, PCDH20, FGFR1, PRDM14, SAXO2, KIDINS220, PCDHB9, YIPF7, FAM221B, TUBB2A, KCNA1, FAM216B, IMPG1, CALHM2, TMEM121, SEMA4B, C19orf25, NPIPB8, MYOC, JAM3, L1TD1,
PTGDR, ANKRD30B, CEP295NL, MRGPRX3, CFAP157, NEDD8, GJC2, SOST, TCL1B, EFHB, MTERF3, SPOCK2, IGIP, SPON2, ALX4, PCDHGB2, TDRP, KLRF1, HSPA1B, FJX1, ABCA10, STKLD1, SP100, PPP2R5A, FAM240C,
HAL, MTMR11, NINL, ICAM5, LY6L, LRRC75A, CNGB3, EEFSEC, TP53I3, DNAJA3, ADAT3, PHACTR3, SERINC3, PTK2, PROB1, ORM2, UPK3BL2, H4C14, ACSS1, HES6, PLN, SP140L, ASB15, PPP1R15B, AMY1A,
ZNF98, CCDC194, CARD8, CD48, CNN1, C11orf97, MSX1, NIPSNAP2, TP63, CXCL11, ACOT12, CELA1, PLEKHF1, SNAP91, OR4D2, OR9Q1, FA2H, LCT, GRAPL, CHD7, ARSA, TMPRSS6, SYNDIG1L, VMO1, OR2B6,
FBXL19, RAB7B, HABP2, PADI4, ICAM1, NRG2, CHRNB4, PPP1R11, COX7A1, BIN2, CALCA, TYSND1, DECR2, MARCOL, C11orf96, NUTM2A, FNDC5, SLC6A8, GALR2, FMR1NB, ITIH2
